GSE67266_7_v_4_etoposide_mouse
Mus musculus (genes given as human orthologs), Harmonizome dataset RummaGEO Drug Perturbation Signatures

wt eto 6h rep etoposide (20µm) replicate /variation vs mk2/2 ko mock 6h rep mock/dmso replicate /variation mk2/3 (RummaGEO, )

Study: GSE67266
Link: https://rummageo.com/term-search?q=GSE67266
Set type: drug perturbation
Association: gene-drug perturbation associations by differential expression of gene following drug perturbation
Measurement: gene expression by RNA-seq

Increased expression (531):
ABHD17C, ABTB2, ADAMTSL1, ADAMTSL3, ADARB1, ADGRL2, ADH7, ADM, ADRA1D, ADRA2A, AFF3, AGTR2, AKT3, ALX1, ALX3, ALX4, AMOT, ANKMY2, ANKRD27, ANO6, APBB2, AQP1, ARHGAP10, ARHGAP28, ARHGAP29,
ARHGAP42, ARHGEF39, ARID5B, ARL5A, ARNT2, ASAP1, ASPM, ATL3, ATP10A, ATP1B1, ATP6V0E2, ATP8B1, ATXN1, B3GNT9, BEND5, BICC1, BMI1, BMP3, BMPR1A, BNC2, BOC, BOK, BORCS5, BPGM, BRI3BP,
BRINP1, BTAF1, BUB1B, CABLES1, CACNA1C, CALD1, CAMK2D, CAMK2G, CAPN11, CAPN6, CASK, CAVIN3, CCN5, CCNA2, CCNI, CCNY, CDC25B, CDC42EP3, CDH11, CDH2, CDH6, CDK14, CDKN1B, CDKN2C, CDON,
CEMIP, CENPF, CENPV, CERS6, CHI3L1, CHST15, CKAP5, CLASP2, CLDN1, CLSTN2, CNKSR3, CNN1, CNN3, COL6A6, COL8A1, COLEC12, CPED1, CRACD, CRY1, CTDSP2, CTDSPL, CTIF, CTNNA2, CTNNAL1, CTNND1,
CTSE, CYP26B1, CYTH3, DARS2, DDAH2, DENND2B, DEPDC1B, DESI2, DIAPH3, DIO3, DIP2C, DIPK1B, DIPK2A, DKK3, DLK1, DMD, DOCK9, DPYSL2, DTNA, DYRK1A, EBF1, EBF4, ECPAS, ECT2, EEF2K,
EEPD1, EGFL6, EID1, ELOVL6, EML1, ENAH, ENPP5, ENTPD3, ENTREP2, EPB41L4B, EPDR1, EPHA3, EPRS1, EPS8, ERC1, ERI3, ESYT2, EXT1, EYA1, FABP3, FAF1, FAM117B, FAM171B, FARP1, FBXW11,
FER, FERMT2, FGFR2, FGFRL1, FHL2, FJX1, FMNL2, FNDC3B, FOCAD, FOXC1, FOXG1, FREM1, FTO, FZD7, GABRA4, GALNT14, GALNT17, GAS1, GAS2L3, GATA2, GCNT4, GHRL, GLI3, GNAQ, GPHN,
GPM6A, GPNMB, GPR176, GPSM2, GREM1, GRID2, GRK5, GSTT1, GTF2I, GXYLT2, H1-1, HACD2, HCFC1R1, HMGA2, HMGCS1, HMMR, HNRNPDL, HNRNPR, HPSE2, HSPB6, HTRA1, HUNK, ID4, IDE, IFT81,
IGF1R, IGFBP2, IGFBP4, IGLON5, IL11RA, IL17RD, IL1RAP, IL1RN, IMPACT, INSC, IQGAP3, IRAG1, ISM1, ITGA1, ITGA8, KANK4, KAT2B, KCNE4, KCNF1, KCTD15, KIAA1217, KIF11, KIF20A, KIF2C, KIF4A,
KIF5C, KLF15, KLF2, KLHL13, KLHL23, KLHL29, KRAS, LAMA4, LARGE1, LBH, LCLAT1, LDB2, LDLRAD4, LGALSL, LGR5, LHX6, LHX8, LIMA1, LIMCH1, LIMS1, LIMS2, LIX1L, LMCD1, LMO7, LMOD1,
LONRF2, LPP, LRIG3, LRRC8B, LSAMP, LURAP1L, LYPLAL1, MAB21L2, MAML2, MAMLD1, MAOA, MAP1LC3A, MAP4, MAP4K3, MAPK3, MAPKAP1, MARCKS, MARK1, MBNL2, MC4R, MCC, MCCC2, MDFIC, MECOM, MEIS2,
MEOX1, MEOX2, MEST, MEX3B, MGP, MICAL2, MLLT3, MMP16, MPPED2, MSRB3, MSX1, MTMR6, MTSS2, MXD3, MYH10, MYH11, MYL9, MYLK, MYO1B, MYO1D, MYO1E, MYOF, NAALADL2, NACAD, NBN,
NCALD, NDRG3, NEDD4, NEDD9, NENF, NEURL1B, NFIA, NFIB, NFIX, NFKB1, NHS, NHSL2, NNT, NRF1, NUDCD3, NXPH3, OAZ2, OCIAD2, OLFML1, OXCT1, OXR1, OXSR1, PAFAH1B1, PARD3, PARD3B,
PAWR, PAX1, PAX3, PAX7, PBX1, PBX3, PCDH19, PCDHAC2, PCP4L1, PDE3A, PDE5A, PDE8B, PDGFRA, PDLIM2, PDLIM5, PDP1, PDS5A, PDZD4, PDZRN3, PGM5, PHF19, PHF20, PHLDB2, PIAS2, PIF1,
PIGC, PIK3IP1, PIMREG, PIP4K2A, PKN1, PKNOX2, PKP4, PLA2G15, PLA2G4A, PLCB1, PLCB4, PLCL1, PLK1, PLPP1, PLPP3, PLS3, PMEPA1, PMP22, POU3F3, PPP1R12A, PPP1R3C, PPP2R5E, PPP3CA, PRC1, PRDM16,
PRICKLE1, PRKAR1B, PRKAR2B, PRKCA, PRKD1, PRKG1, PRRG3, PRRX1, PRRX2, PRXL2C, PTGFR, PTN, PTPN9, PTPRB, PTPRD, PTPRK, PTPRZ1, PUM1, PYGB, PYGO1, QTMAN, RAB2A, RAB31, RAB9A, RAD21,
RAF1, RAI14, RALY, RASSF8, RBMS1, RBMS3, RBPMS, RCAN2, REEP4, RENBP, RERG, RFTN2, RGL1, RGS4, RHOJ, RIPOR2, RNF144A, RNF157, ROCK2, ROR1, RSRC1, RUNX1T1, S1PR3, SAMD4A, SAPCD2,
SATB2, SCARA3, SCARA5, SCPEP1, SCRN1, SDC2, SDC4, SEC24D, SEMA3A, SEMA5B, SERPINF1, SETBP1, SFPQ, SGCD, SGCE, SH3BP4, SH3KBP1, SHOX2, SIK3, SIM1, SIPA1L1, SLC12A2, SLC1A3, SLC24A3, SLC25A10,
SLC25A12, SLC35F1, SLC44A1, SLC4A4, SLC6A6, SLCO3A1, SLIT2, SMCO4, SMOC2, SNTB1, SNX9, SOSTDC1, SPTA1, SQLE, SRPX, ST3GAL1, ST3GAL5, STARD4, STC2, STEAP3, SV2C, SWAP70, SYNE3, SYT11, TAFA2,
TAFA5, TANC1, TBL1XR1, TBL2, TBX15, TBX3, TCEAL3, TCF12, TCF7L2, TEAD1, TENM4, TFAP2B, TGFB1I1, TGFB3, THBS1, TIMP2, TIMP3, TIPE1, TMEM164, TMEM178A, TMEM218, TMEM252, TMEM26, TMEM271, TMEM63A,
TMPO, TMTC2, TNFSF18, TPX2, TRAM2, TRIB2, TRIM71, TROAP, TRPS1, TSC22D3, TSPYL4, TTC3, TWIST1, UBE2E3, UHRF2, UNC5C, UNG, UVRAG, VCL, VSTM4, WDFY1, WIPF1, WLS, WNT5A, WWTR1,
YAP1, ZFAND3, ZNF521, ZNF609, ZNF827, ZYX

Decreased expression (341):
AAAS ABCB1 ABCD4 ABHD14B ABHD4 ABL2 ACAA1 ACAD11 ACAD8 ACER2 ADRB3 AHI1 ALDH4A1 AMPD2 ANG ANGPT2 ANK3 ANKK1 ANKRD6 ANKS1B ANO3 AOC2 APAF1 ARAP2 ARHGEF28
ARHGEF4 ARRDC3 ARTN ASCL2 ASTE1 ATP13A5 AZIN2 BCAM BDKRB2 BLCAP BMAL2 BMP8A BNC1 BSCL2 BTBD19 BTG1 BTG2 BTG4 C1orf116 C6orf141 CA12 CABP1 CAPN8 CARHSP1 CASP3
CASP7 CCDC122 CCDC183 CCNG1 CCP110 CD55 CD80 CDH26 CDKN1A CELF4 CELF5 CENPT CEP126 CERCAM CFAP119 CFB CGREF1 CHUK CITED4 CLDN4 CMA1 COL17A1 COL7A1 CPLX1 CPNE8-AS1
CPPED1 CPT1C CR2 CRIP2 CROCC2 CSN2 CXXC4 CYYR1 DCAF4 DCHS2 DCXR DDIAS DDIT4L DENND2C DEPDC7 DGKA DKKL1 DNAH6 DRC9 DSC3 DUOX1 EDA2R EDDM3B EED EFS
EI24 ELF3 ELMOD2 ENPP2 EOGT ERCC5 EREG ESPN ESR2 EVA1C EXOC3L2 FAABTP FAH FAM124A FAM13A FAM161A FAM221A FAS FBXW9 FERMT1 FHIP1B FOSL1 FRRS1 FSIP2 FZD10
GADD45A GARIN1B GARNL3 GDF15 GJB5 GPAT3 GPR158 GPRC5A GRHL3 GRIA4 GSS HAS2 HBEGF HMGCLL1 HTR2A HTR2C HYAL1 IBSP ICAM1 IGSF9B INKA2 INPP1 INSYN2A ITGA2 ITIH2
JAG2 KANK3 KCNAB2 KCNJ15 KCNS3 KCTD11 KLF10 KLHDC1 KLHDC7A KLHL28 KRT13 KRT15 LACC1 LIF LIN7C LOXL4 LPAR6 LPIN1 LRRC3 LRRC57 LRTM3 LTB4R LTB4R2 MAB21L3 MAGEL2
MAK16 MAP3K13 MAP3K6 MAPKAPK2 MAPKAPK3 MDM2 METTL6 MGAM MLLT11 MMP10 MOB1B MPG MPP7 MREG MTHFSD MTTP MUC16 MYBL1 MYOM3 MYOT NABP1 NANOS1 NEK3 NFKBIA NFKBIZ
NLRC5 NOBOX NOD2 NOTCH3 NR1D1 NSMAF OSMR PABIR2 PABPC1 PAFAH1B2 PAK6 PALM3 PAQR5 PER3 PERP PHLDA1 PIDD1 PIERCE1 PIGF PIK3R3 PJVK PKD1L1 PKHD1L1 PLA2R1 PLEK2
PLEKHG4 PLG PLK2 PLK5 PLOD2 PLPBP PM20D1 PMAIP1 POLK POLN POLR2A PPP1R36 PPP1R3A PPP2R2C PRKAA2 PROCR PRPS2 PRRG4 PTGES PTGS2 PTP4A3 PTPDC1 R3HDML RAB44 RAD51
RAI2 RB1 RBM4 REEP2 RFX7 RGCC RGS5 RHBDL2 RND1 RNF181 RNMT RNPEP ROBO3 RP1 RPE RPL29 RPRM RRM2B S1PR5 SACS SAMD12 SCMH1 SCN11A SCN3B SCN4B
SCTR SDCBP2 SEC14L5 SEC16B SERPINE2 SH3BGRL2 SHLD2 SKIL SLC19A2 SLC25A36 SLC25A37 SLC25A42 SLC25A48 SLC27A3 SLC2A9 SLC4A11 SLC5A8 SLC66A3 SMTNL1 SP4 SPON1 SRD5A2 SRL SRSF12 ST14
STXBP5L SVOP SYT16 SYTL1 TBC1D8 TEX15 TFPI TGFA TGM1 THYN1 TMC7 TMEM154 TMEM184C TMEM51 TMTC3 TNFAIP3 TNFRSF10B TNFRSF18 TP53INP1 TP73 TRIM11 TRIM7 TSHR TSKU TTC19
TTC23 TTC9 TTLL9 ULK3 VCAN VNN1 WDR35 WNT9A XIRP1 YOD1 ZFP57 ZNF365 ZNF385A ZNF688 ZNF7 ZSCAN10
